BRD-K95885906_-666_MCF7_6.0_h_10.0_um
Homo sapiens, Harmonizome dataset LINCS L1000 CMAP Signatures of Differentially Expressed Genes for Small Molecules

Set type: small molecule perturbation
Association: gene-small molecule associations by differential expression of gene following small molecule perturbation
Measurement: gene expression by L1000 assay

Increased expression (25):
- 1060P11.3
- ACTG2 (actin gamma 2, smooth muscle)
- ADIRF (adipogenesis regulatory factor)
- AMIGO2 (adhesion molecule with Ig like domain 2)
- CFD (complement factor D)
- CPB1 (carboxypeptidase B1)
- FBLN1 (fibulin 1)
- GDF15 (growth differentiation factor 15)
- GEM (GTP binding protein overexpressed in skeletal muscle)
- HNMT (histamine N-methyltransferase)
- JCHAIN (joining chain of multimeric IgA and IgM)
- LYZ (lysozyme)
- MAPKAPK5 (MAPK activated protein kinase 5)
- MYH11 (myosin heavy chain 11)
- PDGFC (platelet derived growth factor C)
- PID1 (phosphotyrosine interaction domain containing 1)
- PLPP3 (phospholipid phosphatase 3)
- PRKACB (protein kinase cAMP-activated catalytic subunit beta)
- REG1A (regenerating family member 1 alpha)
- SERPINA1 (serpin family A member 1)
- SLC14A1 (solute carrier family 14 member 1 (Kidd blood group))
- TBX3 (T-box transcription factor 3)
- TMEM176B (transmembrane protein 176B)
- TRD (T cell receptor delta locus)
- TRDV3 (T cell receptor delta variable 3)

Decreased expression (11):
- CLEC11A (C-type lectin domain containing 11A)
- COCH (cochlin)
- COL5A1 (collagen type V alpha 1 chain)
- KLF9 (KLF transcription factor 9)
- KLK10 (kallikrein related peptidase 10)
- MSH6 (mutS homolog 6)
- NID2 (nidogen 2)
- OXA1L (OXA1L mitochondrial inner membrane insertase)
- PDLIM5 (PDZ and LIM domain 5)
- PLEC (plectin)
- S100A7 (S100 calcium binding protein A7)
